Organism: Homo sapiens
Source: Harmonizome dataset DeepCoverMOA Drug Mechanisms of Action
Set type: drug perturbation
Association: gene-small molecule associations by differential expression of gene following small molecule perturbation
Measurement: protein expression by mass spectrometry

High expression (99):
COL14A1, PIP, TP53, CDKN1A, MDM2, CRELD2, NUTF2, CHURC1, RBCK1, NDUFS8, MT1L, TPM4, DEPTOR, PER2, CNBP, ADGRE2, HPCAL4, TIMCC, PDCD6, SEMG2, COX5B, RNASE4, CHP1, RABIF, LYPLA2,
VSNL1, TPM3, ACY1, CALM2, PDCD7, RNF13, S100A14, MT1E, SOD1, FASTK, PXN, TP53I3, PPP1R14B, PHPT1, DDT, PDCD4, PPP1R2, PAQR7, LGALS1, NDUFS6, NAA38, DDTL, PGLS, PHLDA3, PSME1,
RBL2, CCND1, LGALS3, BLOC1S2, PLK2, DAP, PPP1R2B, ZPR1, TFG, RINL, GDF15, MT1X, RNF14, CCS, ADAMTS7, IKBKG, TXN, TXN2, ZNF536, MED4, LZIC, UBE2G1, MYO3A, STMN1, RERE,
ATXN1L, PSAP, TPM2, ELP5, NAXE, MED8, LTBP3, MSRB2, ISCA2, SYTL1, BLOC1S3, RNF220, CEPT1, BANF1, MT2A, OSTF1, JUN, DNLZ, HEBP2, TANK, PAFAH1B2, MT-ND4, TDG, SS18L1

Low expression (100):
ZNF317, ZNRF1, PRXL2C, H2AC25, SP140, CDC6, ATP6V1F, LRP12, AEN, HSPA8, AREG, COL2A1, EXO1, EEF1A1, LTBR, FICD, CCPG1, ZNF675, HSP90AA4P, EGFL7, GNB1, AP1S1, PHF13, RBL1, CD151,
RPS27A, PTTG1, TYRO3, CLSPN, EREG, ZDHHC23, CDKN3, SNRPF, WDR76, MACROD1, RAD51, PCLAF, CCNB2, CASP2, RUNDC1, STC2, ORC6, ITGB3BP, RRM2, CCAR2, COL1A1, KLHL18, CCNE2, JOSD1, SDC1,
ZNF367, FOXM1, TK1, PSRC1, S100A11, STIL, DIXDC1, CENPM, HELLS, NFIA, SRSF3, FANCE, USP37, MCM8, ARHGEF39, ANP32A, CHRNA5, PLK1, UHRF1, BUB1, UBL5, DNAH5, LRIG3, ADM, PSAT1,
MND1, SLC1A4, MTMR4, CEBPB, SLC7A2, RGS3, SEMA4D, GMPR, CDC25B, MCM10, MYBL2, LYSMD1, JPH1, CCNA2, DIAPH3, DCAF5, KIF2C, NADK, RCE1, SDC4, MTFR2, NET1, APEX2, FBXO5, ANKRD54

Gene set: Crizotinib
Link: https://pubchem.ncbi.nlm.nih.gov/compound/11626560
